# LIN28B HEK293T Overexpression GSE44568

Organism: Homo sapiens
Source: Enrichr library RNA-Seq Disease Gene and Drug Signatures from GEO
Set type: genes differentially expressed between conditions of a GEO RNA-seq study
Resource: http://www.ncbi.nlm.nih.gov/geo/

Up-regulated or higher (498):
RPS8, WBP1LP5, LMBR1, ZNRF1, PRPF39, HTR1A, RP11-797J4, NRROS, IFT54, OR11G2, PCSK1N, RP11-480D4, TEX13C, TATDN1, RP11-479G22, MTND3P13, PICALM, RP11-552J9, USP18, ARRB1, LRFN4, UBE2V2, TAB2, BICC1, ZNF596,
RP11-526A4, MT-ND6, TMEM105, CST9LP2, SLC38A2, TAS2R63P, AHSA2P, DNAJC7, HNRNPA1, AKAP6, SLC25A31, MTND2P5, CEP78, H3-3B, OSMR, FATE1, GALNT17, DAGLB, LCA5, RP13-39P12, RPS6, ARPC4, TCTN1, ADAM23, TRAF5,
ZNF766, E2F6P1, RPL17, JAM3, RGPD8, ZNF385D, LRCH1, SEC23B, ATG16L2, RP11-366M4, ATP6AP2, RP11-311D14, NSD1, KIF3A, CRLF3, DNAJC22, HINT3, HIP1, HNRNPA1P3, NANOG, RP11-423H2, RP11-793H13, NFYB, SYMPK, CTD-2026G22,
MT-CO3, RP11-686G8, THBS1, PLEKHA6, TMEM39A, PRSS40A, OR10R1P, RP11-168J18, SF3A2, ZFPM1, WBP1L, STARD7, RPS4XP21, RP11-680L20, DHRS13, PHYKPL, H4C14, USP37, TRAJ11, RPL21P5, MAP4, RPL7AP7, EAF2, EIF4A1, EML1,
MBTD1, OR52K1, CADM1, TMEM50A, HNRNPA1P15, THOC2, SLC25A38, SF3B5, RICTOR, ADCY9, OSGIN1, GAREM2, NFS1, RP11-421E17, ZNF615, SCAMP2, GSTA9P, MGAT2P2, RP11-554D14, SMIM14, ARSB, EXOSC6, PEAK3, FOXD4L3, CHRM5,
OPA3, TMEM41A, ESYT2, RP11-63K6, ZFP64, RP11-390M11, RP11-428G5, CEACAM7, FAM120AOS, HNRNPA1P11, COL23A1, MAVS, SCAPER, ZNF404, RP1-212G6, HOPX, CST4, OR52N2, TMEM52B, MAP3K3, MICOS10, RP11-552E4, RP11-367E12, MTND2P30, UBL7,
MT-ND4, CCHCR1, MRPS25, CACNB4, IGHVIII-76-1, H4C15, STK25, NFKBIB, ARSH, RPL7AP30, USP32, HNRNPA1P22, PKP2, ADAM2, MAP7, MTHFD2P1, RPLP1, SLC1A5, AC005740, DACH1, MTND2P22, PPP4C, TTLL9, OR52E8, AL162151,
RGPD6, IL10, GAPDHP74, JMJD1C, WAPL, SHANK1, CNEP1R1, PACSIN2, CHRNA7, CCR4, MTRNR2L3, SORT1, MPIG6B, AC016831, RP11-425L10, CHRNG, IGKV1-27, KRABD2, AC005794, RANBP10, SPDYE2B, DNAJC28, CSNK1D, TMEM45A, CYTH2,
AC016727, GPC3, U66059, RALGPS2, KRT17, HOMER2, AP000593, RPS3, PRDM6, MRPS12, RABGGTB, RP11-586D19, DNALI1, RP11-480N24, FBLIM1, AC098614, EBF4, RP11-638O6, RPL7AP58, HTR2C, WDR90, CALD1, KCNS2, RPS4XP8, COL17A1,
KIF22, KCNMB1, ZNF90P2, VMA12, MT-ATP8, PCNX3, RP5-1087E8, ZNF962P, ZMYM2, ENC1, PHF12, GAS2L1P1, EBLN2, CTD-2057J6, NGRN, PRR11, RP11-312J18, NOLC1, ZNF595, CPEB4, RPL23, UBAP2, CACNA1C, EIF3A, CTXN3,
YAF2, HYCC1, MGST1, RP11-365P13, CEACAM19, ADAM11, THAP12P4, BMS1P10, MPDU1, CDY7P, CSRP3, TRO, INPP5B, INO80B-WBP1, STK33, CALU, FBN3, MAP3K10, ZNF260, SNX11, ZNF536, OR10V2P, ATAD3C, BMPER, INS-IGF2,
TBC1D32, MT-ATP6, LGI1, LRIT1, POFUT4, OSBPL3, OR11H6, GSTP1P1, SPDYC, NPY6RP, KCNK2, ZBTB22, RAB3D, PRP4K, ZNF644, SCCPDH, AC005559, KRT18P15, RP13-512J5, SCG3, COX7C, BMS1P2, MTCO1P12, ITM2B, ZNHIT1,
GSTM3P2, RPL22P19, AD000091, DBI, MT-ND3, U2AF1, EMP3, CALB2, RPS3A, AP000354, RANGAP1, ZDHHC17, TAX1BP3, MGAT5B, MSL3B, USP25, AP000438, HGFAC, P3H1, CNTD1, C18orf54, RP11-241F15, GNRH2, FAM76A, RP1-206D15,
TAF15, SLC25A40, USP15, TXNRD2, BTF3L4, RP11-1212A22, DDO, DNAJC19P9, CCDC85C, ADGRF1, CCNB3, GSTCD, BSDC1, HS3ST1, OSBPL9P3, FHOD1, POLD2, AC016700, ITGAL, NAGS, MCF2L2, RP11-795A2, SNRPD1, RP11-167N24, LAX1,
SAMTOR, TMEM107, HK1, WWP2, IGKJ3, DDX1, ZNF883, MDGA1, RP11-166B2, L3MBTL2, TRADD, COLEC12, RP11-11L12, ZNF37BP, TRIP6, FAM131A, LRRC8D, LCE1F, MTND1P23, SMIM22, UAP1L1, RP5-1120P11, ZBED10P, CEACAMP5, KCNN4,
HEY1, BLTP3A, PTGDR2, AC104304, MRPS21P3, FOSB, PTCRA, AC099535, TRIM74, THAP4, ATP5F1C, UBAP2L, CCNA2, PRDX2P2, KRT17P8, CTD-2037K23, POM121L6P, SETP9, DEPP1, HIC2, RASGRP3, SLC4A8, LPIN2, RALB, RPSA,
PCNPP1, NRIP3, PPP2R5C, RRP7BP, POLE3, RP11-244E17, RP13-34L8, ORC6, SSRP1, ANKLE2, CDH18, MRPS31P4, AC010970, AC103563, SMIM10L2A, EIF1, RGPD5, IGF2BP3, FITM2, B3GNT8, HPSE, CTD-2021A8, ZFHX4, CUL1, ANKRD36B,
MTND5P11, BCL2L11, FOCAD, POLL, RGR, COL4A1, NTAN1, NANOGP3, RRM2, PHPT1, AL356585, FOXB2, EIF4G2, EPHB4, GOLGA2P8, CUL7, RGCC, PRDX4, ECE1, ATP8B2, INSM1, ZBTB12BP, KBTBD4, RRP12, NOL11,
RP11-640M9, EXOSC9, TRIML2, RDH11, RPL23A, RP11-313I2, TNRC18, HERC4, RGP1, HTR5BP, RP11-164C12, TRAPPC5, RPL5, PDE11A, RP11-1016B18, MTND2P28, ELP3, SPDYE16, RP11-684B20, DSTN, RP5-1061H20, ROCK1, SLC25A39, HS3ST3B1, DDHD2,
CDC50CP, GAPDHP66, RP1-225L15, SUOX, CCL4, PI4KAP2, NDUFAF8, ZNF598, PTCH1, HHIPL1, ANAPC2, RPL21P71, ZNF398, AL355480, SPECC1, CRTC3, GOLGA2P10, RP5-1106H14, STK11IP, MCM8, RP11-1217F2, MT-CYB, RP11-241N4

Down-regulated or lower (498):
HNRNPA1P15 MTCO3P12 MIB2 KCTD1 RP11-793H13 RP11-686G8 OSTCP1 TPK1 SCAMP2 MRPS21P3 RP11-481K9 UBA52P6 SNHG32 TRAJ2 MTND2P5 CEBPE RP11-1223D19 ZNRF2 TMEM217 MRPS35P2 RP1-212G6 RP11-314A15 TRADD SOBP RP11-684B20
G3BP1 GSTM3P2 GAPDHP74 CWC15 COQ8A AC005740 ZNF283 SETD1A FBN3 RPL21 RP11-795A2 RP11-1212A22 MTCO1P42 MPLKIP ECHDC2 SCAND3 USP3 CCL4 CGRRF1 RP11-423H2 TBC1D13 BMS1P2 DNASE1L1 SLC25A31 RP11-641C17
CCNB3 RPL3 PCSK1N CTD-2021A8 TMEM45A EGLN2 RP5-1142J19 PRRG4 CCNC LPIN2 KCNMB1 EXOSC8 BMS1P10 GALNT17 CHST12 MAP1B ZNF222 KRT18P22 C18orf54 SMIM8 C19orf48P POLL MRPS31P4 MT-ND1 TMEM39A
DOC2A ZBTB12BP ID3 FOXG1 FOSB TMEM59 OR11H6 RP5-1087E8 MTRNR2L8 ZNF883 ADAM23 CSRP3 EBF4 TRIM74 RP1-225L15 PRRC2C ARSG AC103563 CHI3L1 PRAM1 SMIM14 NANOGP3 HRC IPO8 AC017035
RP11-428G5 ME2 AC104451 MAP4 SLC25A34 RPL7AP30 HBA2 PTGES RPS6KB2 RP11-11L12 DNAJC7 DDO IGHVIII-76-1 PHYKPL H2AC11 INTS3 OR10V2P E2F6P1 PRDM6 CDY7P KCNN4 RSKR FOXD4L3 CSTP1 PTCRA
CEACAM19 ACACA TATDN1 USP32 AC005794 IGKJ3 RP11-241N4 PSMG3 TRIML2 FOCAD MT-CO1 HEY1 C19orf53 WBP1LP5 C19orf25 OR52S1P THAP12P4 AL162151 AC016700 AGAP3 FBLIM1 FOXB2 RP11-425L10 CDC27 RP11-79E3
WIZ NPM1P14 SPECC1 HNRNPA1P22 PCNPP1 MAP3K10 CUL7 RP11-367E12 SCAPER OSGIN1 CBY2 AD000091 SMIM10L2A RPL21P5 SF3B5 DDX1 USP44 GNRH2 C8orf44 SLC3A1 RGS17 RP5-1120P11 CEACAM7 LSM5 NSD1
FAM120AOS GSTA9P ZNF404 ADAM3B VPS13A CTD-2026G22 B3GNT8 RP11-428P16 BAIAP2 REX1BD SPDYE16 RP11-167N24 U2AF1 CEP350 THBS1 GNPTAB MTND3P13 RP11-313I2 SCGB1D5P NSMCE3 RALGPS2 RP11-169K17 CDC50CP RP11-480D4 MAP7
SFR1 NRIP3 GAREM2 SLC25A47P1 INSM1 P2RX5-TAX1BP3 CALD1 TSEN54 ZNF568 ASB1 RP11-1217F2 OSBPL9P3 PLCXD1 NKTR ENKD1 RAD21 TEX35 ARSB CTD-2073O6 NOP56 RP11-552E4 PICALM NFRKB SPDYE2B EMP3
COL17A1 GATA1 NDUFAF8 KRT18P15 MTND3P23 IGDCC3 LCE3D RP11-554D14 CHRNG HTT NHP2 FBXL14 RGP1 RP1-22N22 NAA60 GOLGA6C AC104304 SF3A2 RANP7 LRFN4 AC098614 ZBTB22 ECE1 RPL7A DESI1
RPL13 KCNK2 MYH10 LRIT1 SETP9 RP13-512J5 DDHD2 WDFY4 EML1 SLC25A40 ZBED10P GAPDHP66 IGKV1-8 STK33 HIGD1AP10 BCLAF1 RP11-63K6 PTPN3 RANGAP1 COL23A1 PHPT1 ZNF37BP CHST2 RP13-39P12 HDLBP
KLHDC10 QTMAN BLOC1S6 NSMCE1 MAP2K4 PRDX2P2 RP11-368J22 RP11-638O6 CTD-2037K23 PTGDR2 U66059 DNAJC19P9 PCNX3 FAM131A MYBBP1A RP11-164C12 SAMTOR TRIP6 RP11-640M9 ARPC4 RP11-555H23 USP37 SRSF3 GEN1 RPL21P71
PI4KAP2 PHACTR1 AC099535 CILK1 RP11-1023L17 MGAT5B RP11-166B2 NAGS GNL3 AC006022 TAS2R63P RP11-421E17 INS-IGF2 AIG1 COL5A2 HNRNPA1 PIF1 AL365273 ART4 RPL7L1P11 TNKS2 DEK RPL4 MRPS25 EAF2
OR11G2 HIC2 OR52N2 GOLGA2P10 RPL22P19 POLE3 OR52K1 ZNHIT1 GOLGA2P8 ZNF75A AL355480 ADAM2 LRP1B NRROS AP000354 AC016727 MGAT2P2 PRDX4 RPL7AP58 BNIP3P1 ARSH LCE1F SCCPDH EIF3H GSTP1P1
USP25 STK11IP IGKV1-27 OR10R1P TRAJ11 CTD-2057J6 LIMA1 RGCC CCND3P2 WBP1L NANOS2 GALNT9 FATE1 HHIPL1 RPL13A ZNF385D RP13-34L8 SLC25A38 CST4 EIF4A2 HTR5BP ZNF507 POLD2 RPL32 OSBPL3
RP11-366M4 CALB2 EEF1A1 AP000593 SCG3 LRCH1 ZNF416 RPL7AP7 THAP4 STK25 TMC5 PCYOX1 ZNF814 GPNMB RP11-241F15 ZNF90P2 RP11-365P13 RP11-312J18 KCNS2 RP11-244E17 MT-ND5 RPL23AP12 NGRN LCA5 DPP7
RPS6 BMPER TMEM52B RETREG2 HNRNPA1P37 GAS2L1P1 NFS1 DDX17 PCDHB13 PEAK3 MT-ND4L NADK ENC1 VPS35L OR11M1P CST9LP2 RIBC1 RP11-68D16 CCPG1 RP11-480N24 RPS4XP21 RP11-797J4 DTD1 CALM2P1 ZNF962P
HNRNPA1P3 CTXN3 TRAF5 AL356585 CHRNA7 TAX1BP3 COQ6 INO80B-WBP1 CHRM5 KRT17 RP11-479G22 HTR2C RACK1 UAP1L1 CUL1 RGR ZNF707 CCAR1 MTRNR2L12 COL4A1 DDX11L2 RP11-245G13 THEM6 MTND2P30 POLR1E
CADM1 DNAJC28 AP000438 KRT17P8 ARRB1 CCNA2 RP11-552J9 RP13-582O9 RP11-168J18 RALB OR52E8 DYM HGFAC SPDYC ZNF587 MT-ND2 USP18 MTND1P10 ADAM11 ZBTB37 AP000648 MAPK12 LAX1 HYCC1 MTND2P22
AL354828 CEACAMP5 AC016831 MAP3K3 PTCH1 EPOR STK40 RP5-1106H14 TAF1D TRMT11 MORN3 RANBP10 SMIM22 RP5-1061H20 RPS4XP8 RP11-311D14 NANOG HTR1A NFYB PRELID1P3 RP1-206D15 RP11-680L20 WDR74

Study: GSE44568
